A549 TOZASERTIB 1ΜM 72H
Homo sapiens, Enrichr library Sciplex Drug Perturbation Signatures 2025

Set type: genes differentially expressed after treatment with a drug or compound
Resource: https://jaspar.elixir.no/

Up-regulated or higher (500):
AATF, ABCC1, ABCC2, ABCC3, ABCC4, ABHD2, ABHD3, ABLIM1, ABTB2, ABTB3, ACER2, ACSL3, ACTR2, ACYP2, ADAM9, ADAMTS10, ADORA2B, AFF1, AFF4, AGFG1, AHCYL2, AHNAK2, AIFM2, AK1, AKAP13,
AKR1B1, ALCAM, ALDH3A1, ALDH3B1, ALPK2, AMBRA1, ANGPT1, ANK3, ANKRD44, AOPEP, APP, APTX, ARHGAP12, ARHGAP18, ARHGAP29, ARHGAP42, ARHGAP5, ARHGEF28, ARIH1, ARL15, ASAH1, ASAP1, ASCC3, ASXL2, ATAD2B,
ATOSA, ATP1B1, ATP2A2, ATP8B1, ATP9A, ATXN1, ATXN10, ATXN3, ATXN7L1, AVPI1, BAX, BAZ2B, BCAS1, BCAS3, BCL2L1, BCLAF3, BHLHE40, BICC1, BICRAL, BLVRB, BMPR1B, BOD1L1, BPTF, CA12, CABLES1,
CAMK1D, CAPN2, CARS2, CASK, CBFA2T2, CD151, CD44, CD59, CD99L2, CDC42BPA, CDH17, CDPF1, CDS2, CEMIP2, CEP126, CERT1, CFH, CFLAR, CHD9, CHKA, CHORDC1, CLDN2, CLIP1, CLSTN1, CLU,
CNKSR3, CNTN1, COL18A1, COL4A5, COL4A6, COQ10B, CORIN, CP, CPEB2, CPEB4, CPNE8, CPPED1, CREB3L2, CRIM1, CRY1, CSNK1D, CST3, CSTPP1, CTNNA1, CTSD, CTSL, CYFIP2, CYP3A5, CYP4F3, CYRIB,
CYSTM1, DCLK2, DENND4A, DGLUCY, DHCR24, DHRS3, DIAPH2, DNAAF9, DNAJB14, DNM1, DNM2, DOCK4, DOCK5, DPY19L3, DRAM1, DST, DSTN, DUSP5, EBF1, EEIG1, EEPD1, EFNA5, EGFR, EHBP1, EIF4G3,
ELF3, ELL2, ELOF1, EMC8, ENAH, ENOSF1, ENSA, EPB41, EPHB2, EPHX1, EPS8, ERC2, ERRFI1, ESYT2, ETFA, ETNK1, EXOC6, EXOC6B, FAM107B, FAM117B, FAT1, FBLIM1, FBN2, FBXL17, FBXO22,
FGD6, FHIT, FN1, FOSL1, FOXN3, FPGS, FRMD3, FRMD5, FRS2, G3BP2, GALNT1, GBE1, GCC2, GCLM, GCNT2, GCNT3, GLS2, GOLGA4, GOLGB1, GOLM2, GOLPH3L, GOSR1, GPCPD1, GPD2, GPR135,
GRAMD1A, GRB10, GRIN2B, GRN, GSR, GTF2IRD1, GTF3C2, HEATR5A, HECW1, HERC4, HHAT, HIF1A, HKDC1, HS2ST1, HSD17B14, HSPG2, IGFBP4, IL6R, IMMP2L, IP6K2, IRAK2, ITFG1, ITGA2, ITGA3, ITGB5,
ITPR2, JMJD1C, KANK1, KIAA0232, KIAA0319, KIAA1549, KIAA1671, KIF13A, KLHL24, KLHL5, KPNA3, KYNU, LGALS3BP, LITAF, LMCD1, LNX1, LPGAT1, LRCH3, LRMDA, LRP10, LTBP1, LTBR, LUZP1, MACF1, MAML2,
MAML3, MAN1A2, MAP1B, MAP3K1, MAP3K2, MAPK6, MAST4, MATN2, MBNL1, MDM2, MEF2A, METTL8, MFGE8, MFHAS1, MGA, MGLL, MICU1, MKLN1, MLPH, MLXIP, MMAB, MMD, MMP24, MROH1, MRRF,
MRTFA, MSI2, MTCL1, MTDH, MTHFD1L, MUSK, MVP, MXD4, MYO1B, MYOF, NAMPT, NAPEPLD, NBEA, NCALD, NCOA2, NEB, NEBL, NECTIN2, NEDD4, NEDD9, NFATC3, NFKBIZ, NPEPPS, NPLOC4, NR1D2,
NR3C1, NR4A3, NR5A2, NRCAM, NRG1, NRP2, NT5C2, NTN4, OGA, ORAI2, OSBPL9, PACSIN2, PALLD, PAPPA, PAPSS2, PARD3B, PATJ, PCCA, PCDHB16, PCNX4, PCSK5, PDE3A, PDGFD, PEDS1, PGM2L1,
PHACTR2, PHF20, PLCB1, PLCD3, PLEKHA5, PLEKHB2, PLEKHH2, PLOD2, PLPP1, PLPP3, PPFIBP1, PPM1H, PPP2R5C, PPP3CB, PRAG1, PRKCE, PRKRIP1, PRXL2A, PSME4, PTBP3, PTEN, PTGR1, PTPN4, PTPRF, PTPRJ,
PTPRK, PTPRM, PYGO1, RAB10, RAB1A, RAB27B, RAP1B, RAP1GAP, RAPH1, RASEF, RBM47, RBPMS, RERE, REST, REV3L, RFX7, RHOQ, RHPN2, RILPL1, RIN2, RNF111, RNF13, RNF145, RNF19A, RNF213,
ROCK2, RORA, RPS19, RPS27L, RRBP1, RTN4, SAMD4A, SCARB1, SECISBP2, SERINC3, SERPINE1, SETX, SEZ6L2, SFTPA2, SGCD, SGMS1, SH3RF1, SHANK2, SIPA1L3, SLC17A5, SLC20A1, SLC25A13, SLC25A21, SLC35F5, SLC41A2,
SLC6A6, SLC7A11, SLTM, SMAD3, SMAD5, SMC6, SMG6, SMIM14, SNAP25, SOX4, SPATS2L, SPECC1, SPOP, SPPL3, SQSTM1, SRGAP1, SRPK2, SSH1, ST3GAL3, ST3GAL5, STAMBP, STAT3, STRN3, STX16, SULF2,
SUSD1, SVIL, SYAP1, SYT1, TANC2, TAOK1, TBC1D32, TBCE, TET1, TET3, TGFB2, TGFBI, TGFBR2, THSD4, TIGAR, TIMP2, TIPARP, TJP3, TLE1, TLE4, TM4SF20, TM7SF3, TMC7, TMEM117, TMEM164,
TMEM51, TMEM65, TNFAIP8, TNFRSF10B, TNFRSF21, TNFSF15, TNPO1, TNPO3, TNRC6B, TNS3, TP63, TPD52L1, TRAM1, TRIO, TRPM7, TSKU, TSPAN14, TXNRD1, UBAP1, UBE2H, UBE2N, UBL3, USP34, USP36, UVRAG,
VOPP1, VPS13C, VPS53, VWA8, WDFY1, WDR33, WIPF1, WNT7B, WWC1, WWP1, XPC, XPR1, YBX3, ZBTB20, ZC3H12C, ZFAND6, ZFHX3, ZFP36L1, ZMAT3, ZMAT4, ZNF331, ZSWIM5, ZSWIM6, ZYG11B, ZZZ3

Down-regulated or lower (500):
TPR, PDE7B, SF3B2, PRRC2C, ASPM, TUFM, ARHGAP11B, MIS18BP1, ANLN, QSER1, FBXO17, FOXK1, SLC39A14, HNRNPD, EIF4G1, RAD51B, SRBD1, KDM3B, SLC23A1, ZNF652, SOS1, PPP6R3, RPS16, CERS6, BRCA1,
ADGRA3, CCNY, LARP1, CBX5, KMT2A, RPS3, PHF21A, ALDH1A1, CST1, NFIB, ACTN4, ST6GAL2, PARN, JPT1, MMS22L, KLHDC4, PARD3, CDK5RAP2, ATP13A3, RPL27, RTTN, LARP4B, PKP4, USP54, ENO1,
CEP83, IQGAP2, PCSK6, RHOA, ADAM17, PDIA3, EIF5AL1, WDR62, PRELID2, NVL, SCFD2, CDK12, PLEC, MYO1E, NSMCE2, AFG2A, BRI3BP, DHDDS, PLS1, HSP90AA1, PHACTR4, RPS11, DIS3L2, BLM, CENPK,
DNA2, RPS7, EPS15, TUBA1B, LIMCH1, CCDC88A, MAP3K20, AKR1B10, LRIF1, SPTLC2, SLC1A5, TPI1, ANXA2, CPSF3, AKR1C2, P4HB, GPX2, CCNT2, MTCL2, LIMD1, SETBP1, GDI2, ARHGAP35, SAE1, LOC112694756,
ROBO1, EIF5B, MACROD2, HSPD1, KRT81, BSG, RPTOR, PAICS, PRKCA, ECT2, AKAP12, KANSL1, PRPF8, EIF4G2, CHD4, UHRF2, BUD23, ATAD2, CEP128, VKORC1L1, MCM4, SFPQ, MPZL1, COBL, BLTP2,
DNMT1, VCP, PTMS, ACACA, HIPK2, ANKRD11, POLA1, SLC25A37, TLK1, SCD, URI1, IMMT, IARS1, CSNK2A2, VEZT, METTL16, NOP58, RPL8, RBBP4, MUC5B, GMDS, CNKSR2, TPM4, S100A10, HERC2,
DIAPH3, TRIM28, RPS12, TKT, PA2G4, NAA25, FAM168A, EZH2, OPHN1, CACNA2D1, RPLP1, MIA2, UGDH, LDLRAD3, ALMS1, SND1, MELK, RPL18, P4HA1, CADM2, KIF18B, EZR, ZNF638, PCGF6, RPSA,
GPC6, HNRNPUL1, XPO1, NDRG3, HSP90B1, RACK1, PHGDH, TTC28, SLC12A2, GSTP1, AKR1C3, UBE4B, RSF1, ARID1A, BRIP1, CMSS1, AHI1, RPS14, SMC3, GULP1, ZNF609, YWHAE, RPS18, FANCI, ARMH3,
SMARCC1, LCOR, WDHD1, EZH1, CAMKMT, STIP1, NIPBL, UNC13B, NUP155, ABCB10, HMMR, UBR5, RPL38, NFATC2IP, AGPAT5, LDHA, CCT4, UBL4A, NAP1L1, MRPL13, PTGES3, FKBP5, PBX3, POLR1A, CYP24A1,
RALY, METTL15, KIF21A, TMSB10, MTUS1, PRKAR2A, NUFIP2, PTP4A2, KPNB1, DBF4B, TMEM87A, FILIP1, HP1BP3, PKM, MLEC, AHCYL1, GALNT14, RPH3AL, PDE8A, VPS72, CNOT10, CKAP5, PDS5A, GFPT1, ITGA6,
PAWR, ZNF146, MCM8, NR6A1, IGF2BP3, PPP1R12B, THSD7A, SLC22A3, NEIL3, AGR2, RANBP2, DNMBP, HNRNPC, RPL27A, TCF12, FANCA, PABPC1, MYO9A, RPS6, UTP6, SPATS2, KIF18A, MYCBP2, MYO1D, OLA1,
KIF4A, CUX1, HCFC1, DIDO1, MUC5AC, NIPSNAP1, GART, RPLP0, U2SURP, AREG, PRC1, LLGL2, FLNA, EML4, SRPK1, MAP3K21, GINS1, HNRNPU, WWOX, SRRM1, RPS8, TPM1, GNPDA1, KDELR1, PPP3CA,
ANXA1, GAPDH, LRP6, R3HDM1, LGR4, RPS5, FANCC, INTS7, PRIM2, PRKDC, LRBA, GLIS3, CABIN1, RPL28, TUBB, ASPH, BRD4, CENPP, TCF7L2, CDC27, TOPBP1, SUZ12, DDX46, SHCBP1, FLNB,
ITPK1, LRP5, THRAP3, KPNA2, SEMA3C, CBX1, NUCKS1, CEACAM6, RPL15, MAPKAP1, SUPT16H, STIL, MKI67, KIF11, PIK3CB, PDLIM5, GPHN, CTDSPL2, PDE10A, TRIM16, NUP88, MTRFR, SLC38A10, SF3B3, LRPPRC,
YY1, PDE4B, UGGT1, UCK2, NCOA3, VPS54, UACA, NFIA, PHIP, GCLC, RPL23A, PRR11, BRCA2, RPS9, LRRFIP1, BRAF, SETD5, ITGB4, DNAJC5, SBF2, AAK1, MPP3, COX8A, MED13L, AHNAK,
ECPAS, PFN1, HELLS, SMC4, ACTG1, THADA, RPL32, RBL1, DIP2B, PAPOLA, RPS2, CDC25C, DAPK1, TRAP1, GOT2, DARS1, TBL1X, TBC1D8, AQR, PPP1R12A, KIF14, RPL30, POLK, BASP1, TOP2A,
PRRC2B, NUP107, IPO9, PDE4D, ADGRG6, PSMD14, RBL2, RPL23, FTL, RSL24D1, TMBIM6, ARL6IP6, GIT2, DENND5B, G2E3, DHX29, RPL19, ZNF367, KTN1, CSGALNACT1, HJURP, SNRPB, RAD9A, TTC21B, FAF1,
PPM1G, ATP2B1, RPLP2, NPAS2, CENPE, ANXA7, HM13, PTMA, PDIA6, TESC, LARP1B, MAGT1, TPX2, NCAPD2, POTEF, NHSL1, PHF3, UBE2D2, ATG10, GPBP1, HECTD4, DHX9, TMPO, SPTBN1, PMEPA1,
RAD21, GALNT2, XRCC4, SLC3A2, ARID2, SINHCAF, PLA2G4A, SET, PSMB7, MCM6, KNTC1, CSE1L, PCED1B, SGO2, ZCCHC8, FCGBP, NUP62, SMIM44, FGA, MCM10, KRT18, ZRANB3, ZNF562, CNTNAP3B, DCAF6,
CDKAL1, TK1, ANP32B, PRDX5, DSG2, ASH1L, CENPF, UBAP2, KRT8, IRS2, AFTPH, NCAPG2, FOXK2, MYO19, NSD2, S100A6, SUPT3H, RPS29, NUP160, DIAPH1, LTBP4, CSDE1, EFTUD2, PLEKHA7, GPRC5A
